Organism: Homo sapiens
Source: Harmonizome dataset Tahoe Therapeutics Tahoe 100M Perturbation Atlas
Set type: drug perturbation
Association: gene-drug perturbation associations by differential expression of gene following drug perturbation
Measurement: gene expression by RNA-seq

Increased expression (100):
AKAP12 IGFBP3 PDE4D SPTBN1 PLOD2 ITGA2 GAPDH SERPINE1 PDE10A STC1 TOP2A ARHGAP26 EPAS1 BASP1 TM4SF1 CEMIP MCL1 ASPH VIM EEF2 PITPNC1 CD44 FLNA RPS6 HSP90AA1
NPM1 MAML3 UBC UACA MYH9 CRIM1 MSN CALM2 SRRM2 TBC1D8 FLNB ITGB1 ADM HNRNPA1 DSPP EZR MT1X PPP1R15A LAMB1 FAT1 GFPT2 ELL2 HSP90AB1 SPTAN1 CXCL8
CCNL1 GRAMD1B AXL RPS12 HMGA2 MKI67 NAP1L1 HSPA8 SEMA3C RPL3 WWOX C1D ATP2B1 LGR4 NHS GPRC5A PMEPA1 SET CENPF EIF5 EREG PPFIBP1 DNAJC5 ITGA6 NPAS2
HUWE1 JUN APLP2 CCDC88A ANXA1 FOSL1 DGKD DHX40 PLAUR TGM2 KTN1 KPNA4 EIF4A1 NT5E SFPQ TXNRD1 FOSB BRD2 WWC1 AHR CIB1 KANK1 SHB HILPDA SEMA3A

Decreased expression (100):
MDM2, TMSB10, ZCCHC7, AHNAK, SOD2, SLC35F3, IGF1R, HSPA5, PDLIM5, BIRC6, ANXA2, MON2, RAB1A, VCL, NAV2, AKR1C2, PAPPA, EIF1, ACTG1, RPLP1, SBF2, RPS24, SIPA1L3, FNDC3B, USP34,
TRIO, HERC4, TNS3, ANXA4, PALLD, NCOA7, GOLGA4, KCTD9, LDHA, GFPT1, RIGI, EFNA5, ATG7, AKT3, HDLBP, RAP1B, KCNMA1, TKT, MKLN1, PTPRJ, RPS16, DENND1A, FTH1, SAMD4A, FNIP1,
PTK2, ZBTB20, AP3B1, NF1, RAB2A, MORF4L2, SCD, IGFBP4, DENND4A, P4HB, PGK1, ZSWIM6, PDIA5, ZNF609, TAOK1, TRPM7, PTGS2, ZFAND3, AUTS2, SEC31A, RPL35A, CEP95, TAS2R14, KRT81, SEMA4B,
TPM1, RNF213, GOSR1, PARD3, LAMB3, MSI2, RAB10, S100A10, KDM3A, COPB1, PTPRM, AKR1B1, CLINT1, ANKIB1, NT5C2, CLTC, ETNK1, URI1, TMEM165, SLCO1B3-SLCO1B7, APP, EIF2AK3, ABTB2, CHD9, HMGA1

Gene list: Pyridoxine (hydrochloride)_A549
Pyridoxine (hydrochloride) perturbation in A549 cell line (Tahoe Therapeutics)
